Organism: Homo sapiens
Source: Harmonizome dataset Tahoe Therapeutics Tahoe 100M Perturbation Atlas
Set type: drug perturbation
Association: gene-drug perturbation associations by differential expression of gene following drug perturbation
Measurement: gene expression by RNA-seq

Increased expression (100):
PTK2 ITGB1 ZFAND3 NUP58 ATP13A3 EEF2 ASAP1 ANK2 PPP2R2A ERO1A MCTP1 GARS1 SFPQ PRRC2B FMNL2 ABL2 COG5 HSP90AB1 TFRC APP WDR43 NFKB1 EEF1A1 SRRM2 PABPC1
BTAF1 EXT1 TXNRD1 TPD52 STK4 UPP1 NAMPT PRKDC CHD7 PUM1 SND1 MCL1 EIF3E NCKAP1 CLTC HSPA9 HIVEP2 EIF3H CORO1C USP34 GMDS WAC GPHN SPTAN1 BIRC6
FAM91A1 IGF2BP2 SRPK2 UBR5 CCNY USP9X AGAP1 LRPPRC MYH9 NPM1 OTUD4 RLF SGMS2 ECPAS YWHAE RAB7A SMG1 CCNL1 FBXW7 CREB5 CAPRIN2 RCOR1 HSPA8 RUNX1 DNAJC5
FNIP1 EPB41L2 STC1 PCNX1 IARS1 FAR1 FNDC3B MDM2 DHX15 SAMD4A ZBTB43 CYRIB KMT2C DSCAM XPO1 ZNF800 ZEB1 TM4SF19 SPAG9 RTN4 USP3 LARGE1 UBA6 ELL2 AGO2

Decreased expression (100):
DLC1, RPS6, MT2A, GAPDH, RPS8, SMURF2, IFI16, ZNF438, TPT1, RPS3, FTL, HMGA2, BNC2, FRMD4A, STAT1, RPL8, HMGA1, RPLP1, RBPJ, SLC38A2, CALD1, RPS27A, SEMA3A, RPS19, RPL9,
RPL12, RPS12, RPLP2, RPL37A, RPL11, RPL23, RPS29, RPS17, RPS13, RPL35, MMAB, TTR, SP100, MTAP, RPL22L1, RPLP0, RPL19, PTMA, RPL26, RPS21, ADAMTS6, NABP1, RIGI, RPS23, RPS2,
RPL35A, ZBTB20, RPL34, EEF1D, FLNB, POTEF, DDAH1, RPS15, RPL31, UQCRB, PCNX4, RPS11, RPS25, ASPH, ANTXR2, RPL28, RPL38, RPS27, RPS20, RPL13A, RPS14, NAP1L1, HSP90B1, AKAP9, RB1CC1,
RAD51B, RPL36, RPL27A, TRIM56, RPS10, CCDC91, IFI6, RPL27, TFPI, RPL37, RPS5, ARHGEF28, RAB3IP, RPS24, DGKI, ZFP36L1, IQCJ-SCHIP1, TMSB10, TNRC6B, S100A2, PFN1, ACTG1, FEZ2, RPL36A, MAST4

Set: c-Kit-IN-1_RKO
c-Kit-IN-1 perturbation in RKO cell line (Tahoe Therapeutics)
